CPC001 HA1E 24H-jak3 inhibitor ii-10.0
Homo sapiens, Enrichr library LINCS L1000 Chem Pert

Set type: genes differentially expressed after treatment with a drug or compound
Resource: https://clue.io/

Up-regulated or higher (55):
ABAT ABCA1 ABI2 ADRA1A ALDH3B1 ARID4B ASRGL1 BMP7 C2CD5 CD4 CDHR1 CDKN1B CNDP2 CRB1 CSRP1 DLD DTNA DUSP6 DUSP7 ECPAS EPS8L1 ERLIN1 FERMT2 FPGS HAVCR1
HHLA1 HLA-DQA1 IL16 IMPG1 ITFG2 ITGA1 ITGA10 KIAA0319L KLC2 KPNA6 MAPRE3 MARCKS MYO1F NFATC3 NISCH OR1D2 P4HTM PACRG PDIA3 PEA15 PEBP1 PON1 PPP1R7 PTMA RPL23AP7
SIGLEC8 SPICE1 TCF7 ZNF365 ZNHIT6

Down-regulated or lower (69):
COL6A1 RNPS1 TCF12 ATP2C1 DMWD BMP10 DUSP4 NOTCH1 SLC2A6 PPP1R17 BAD ASAP3 CLTB BABAM2 DNAJC9 JPT2 CLEC7A APC2 PTPN1 FTSJ1 ADGRE5 CCDC81 C1orf35 CHD7 FBXL5
BEX4 ADAMTS9 CLDN15 DDX18 LDAH ERG CRIPT AKAP13 CYP51A1 NPC1 SLC5A6 ATXN2L GNB5 CELSR3 EIF5A CSNK2A1 ACSBG1 EPOR IL17RC RADX EDDM3B IKBKB CFLAR RPP38 EAF2
SLC14A2 NAXD AAGAB NALF2 CHRDL1 CDK2 CNOT6 COL4A3 CHEK1 IGFBP1 ID4 ESRRA BZW1 APBA1 IL22RA1 RAP1GAP ATP5MJ CD7 TBC1D13
